Organism: Homo sapiens
Source: Enrichr library LINCS L1000 Chem Pert
Set type: genes differentially expressed after treatment with a drug or compound
Resource: https://clue.io/

Up-regulated or higher (34):
- ADH5 (alcohol dehydrogenase 5 (class III), chi polypeptide)
- ALG12 (ALG12 alpha-1,6-mannosyltransferase)
- ANK2 (ankyrin 2)
- APPBP2 (amyloid beta precursor protein binding protein 2)
- ARL4A (ARF like GTPase 4A)
- ASGR2 (asialoglycoprotein receptor 2)
- ATP2B1 (ATPase plasma membrane Ca2+ transporting 1)
- ATP6V0C (ATPase H+ transporting V0 subunit c)
- BAX (BCL2 associated X, apoptosis regulator)
- BCR (BCR activator of RhoGEF and GTPase)
- CAPN1 (calpain 1)
- CCDC15 (coiled-coil domain containing 15)
- CCHCR1 (coiled-coil alpha-helical rod protein 1)
- CORO1A (coronin 1A)
- CYTH1 (cytohesin 1)
- DCUN1D4 (defective in cullin neddylation 1 domain containing 4)
- DSG2 (desmoglein 2)
- ELAVL2 (ELAV like RNA binding protein 2)
- ENC1 (ectodermal-neural cortex 1)
- FBXL6 (F-box and leucine rich repeat protein 6)
- FMO2 (flavin containing dimethylaniline monoxygenase 2)
- GGCX (gamma-glutamyl carboxylase)
- GNAI2 (G protein subunit alpha i2)
- KRIT1 (KRIT1 ankyrin repeat containing)
- MTCL1 (microtubule crosslinking factor 1)
- NAXD (NAD(P)HX dehydratase)
- NOSIP (nitric oxide synthase interacting protein)
- NOTCH1 (notch receptor 1)
- POLD4 (DNA polymerase delta 4, accessory subunit)
- PRAMEF11 (PRAME family member 11)
- PROS1 (protein S)
- SMARCA4 (SWI/SNF related BAF chromatin remodeling complex subunit ATPase 4)
- STXBP1 (syntaxin binding protein 1)
- ZNF451 (zinc finger protein 451)

Down-regulated or lower (20):
- CEP104 (centrosomal protein 104)
- ITGA2B (integrin subunit alpha 2b)
- CAPNS1 (calpain small subunit 1)
- SKIC2 (SKI2 subunit of superkiller complex)
- AURKA (aurora kinase A)
- ARL1 (ARF like GTPase 1)
- ALOX12B (arachidonate 12-lipoxygenase, 12R type)
- CDC16 (cell division cycle 16)
- EED (embryonic ectoderm development)
- FOLH1 (folate hydrolase 1)
- APEH (acylaminoacyl-peptide hydrolase)
- PAK4 (p21 (RAC1) activated kinase 4)
- DPF2 (double PHD fingers 2)
- BUB1 (BUB1 mitotic checkpoint serine/threonine kinase)
- IL16 (interleukin 16)
- CAPRIN1 (cell cycle associated protein 1)
- ADRA1A (adrenoceptor alpha 1A)
- ALOX12 (arachidonate 12-lipoxygenase, 12S type)
- PRY (PTPN13 like Y-linked)
- ADCY1 (adenylate cyclase 1)

Gene set: CPC011 VCAP 24H-calcitriol-10.0
